# Trimethobenzamide

Organism: Homo sapiens
Source: Enrichr library LINCS L1000 Chem Pert Consensus Sigs
Set type: genes differentially expressed after treatment with a drug or compound
Resource: https://maayanlab.cloud/sigcom-lincs/#/Download

Up-regulated or higher (243):
TGFBR3, MYL1, BEX4, CD40, TTN, PIK3R3, TCL1A, SELENOP, NKX2-2, EMX2, MAN2A1, AKR1B10, TNFSF10, ASGR1, CCL19, CXCL5, CNPY3, IFITM3, CXCL9, PPWD1, PIP, DLK1, DUOX2, POLR2L, ANKRD10,
ARMC1, PRUNE2, CCL4, PITX1, DHRS2, VASH1, HLA-DQB1, FCER1A, HLA-DPA1, DEFB1, HPGD, CLIC2, RBP1, LITAF, HNMT, SULT1A1, NNAT, ATP5F1B, HNRNPH3, APOA1, GPR183, TGFBI, SERPINI1, ADGRG2, ME1,
ITIH2, TALDO1, KDM5D, PILRB, CASP10, NUDT9, SCG2, ENPP2, IPO13, PEG3, SULT1A2, PGAM1, APOBEC3G, PAN2, CFH, GPR65, REEP1, DSE, HS3ST1, VOPP1, IGSF6, PPFIBP2, ACTC1, NDN, CXCL6,
TNNC2, PLPP3, TRMT112, CLU, SIRT3, BOLA1, GSTT1, ATP2B4, LGALS2, ABAT, KLHL41, CSE1L, CD83, PTP4A3, HLA-DPB1, PGD, CXCL11, CCL8, LY6H, SOD2, MPZL2, SERPINE2, FCMR, TNFAIP8, A2M,
FGG, SPINT2, HHEX, GLG1, CD86, WT1, CPPED1, IFITM2, CLEC7A, CXADR, MYOT, CREB1, RTN3, CTSZ, AMPD3, BUD23, RUFY3, HSPA8, ANXA6, FAM111A, PBX1, TPK1, CXCL2, APOH, IFITM1,
DLG5, POLR2I, GNAI1, SPAG16, ZSCAN31, CLEC4A, TNNI2, GNMT, FN1, AFP, SNAP25, SNX10, KYNU, CLEC10A, FGA, SMAD1, ACTA1, IL27RA, RIC8A, COL4A6, IKZF1, CKB, KIAA0232, ITM2A, ZFP36L1,
HLA-DQA1, RPN2, NCAM1, CYBB, KCNK3, NUP107, FAM110B, RASSF4, CPVL, CCR7, OXR1, GTPBP8, APOB, COPS4, DUSP1, GIMAP6, CDKN1C, CRIP1, ALB, BCL11B, PIGT, RAB5IF, ESYT1, ATP2A3, NAIP,
NUSAP1, TF, CPQ, P3H2, AMBP, PRKCQ, SRSF6, VTN, GPX3, KRT7, RANBP1, GPR20, RCAN2, TFPI, OLFM1, COL1A2, KCNE4, RNASE6, ACAD8, AHSG, MB, RCBTB2, ZBED5, PER3, SAMSN1,
EIF4G2, UBE2G2, NAP1L4, CHN2, DEAF1, PLOD2, FGL2, EFEMP2, IFNGR1, SLC35E3, GABRE, NOSIP, KMO, LSP1, IGFBP4, ATP10D, KRT19, CXCL10, PUF60, RHOF, PON3, CPE, BAD, CCL13, BEX3,
APOA2, PCYOX1, NLRP2, MYL6B, SOWAHC, GIMAP4, FCGBP, C1QA, ZNF331, LPAR6, IQGAP2, LAPTM4B, RESF1, SON, FTH1, NHERF1, YWHAB, JPT1

Down-regulated or lower (248):
MGLL, TPSB2, CIAO3, VLDLR, SMURF2, PPBP, KLK11, EFEMP1, COL5A2, STK26, TRIM22, CD55, FXYD3, CEACAM5, NDRG1, SLC25A14, S100A8, LGALS3, AQP9, RGS3, KLK10, PPP1R13B, MT1H, ARF6, GMDS,
LRRC17, KRT20, SCD, PDGFRL, BCAR3, SOX9, TPSAB1, DEFB4A, F3, DUSP6, WIF1, PRELP, SPON1, NAV2, ARPP21, NEBL, PRSS12, BMP4, CPT1A, NPAS2, NR3C1, PABPC4, FAM8A1, TCN1, PELI2,
KRT81, S100A12, MID1, CPA3, GPRC5A, ATP2B1, SRPX, CSF3R, MICAL2, LEFTY1, PCK1, RPS6KA2, BPIFA1, PLXNA1, MT2A, EGR3, SFRP1, THBS1, PLCB1, TUBB2B, ADH1B, NUP153, RAB11FIP1, GDPD3, ELF5,
ZYX, SLC6A14, COL10A1, MFAP3L, SFRP4, AHSP, CEP170, GPX2, DOCK4, MT1HL1, APOD, LPL, TRIM29, ABLIM1, GHR, IFIT5, ID4, MT1G, E2F2, MSLN, SMS, RHBDF1, ZNF185, NTS, RELB,
GDF15, MYH14, ACSL1, KLHL24, KRT15, CDH17, SPRY2, XBP1, BAALC, PELI1, SCGB1A1, GPR137B, S100P, FOXJ3, TMEM158, GULP1, AHNAK2, DDAH1, SMC1A, PTPRZ1, SLC7A1, SYT1, TOX3, TFF3, CEACAM6,
ZBTB18, ATP2C2, PUM3, CEMIP, ADCY9, SMYD2, MID1IP1, RNASE2, FOXF2, KLF5, MT1F, SLC19A2, HAL, SDC1, NOTCH1, AKT3, PSIP1, MX2, CTPS2, MT1X, IFIT2, PAQR6, ZFAND5, ANXA1, EPHB3,
CCN2, DRAM1, GPM6B, TAGLN2, CHSY1, SEC14L1, ATP1A1, COBL, CDK14, MT1E, LAMP5, SMAD6, SFTPA2, CALB1, SORL1, RRAGD, CEBPB, TENT5A, INPP4B, KRT23, JAG1, DEFA5, PTN, SLC75A1, AOC1,
MYLK, NR2F1, SORBS1, GPNMB, TNS3, DPYSL3, RFTN1, LUM, SERPINB5, HEPH, AGR2, IRAK1, TYRP1, ADIRF, MYH11, BIK, TRPM4, MME, XK, DKK3, RGS13, ADRB2, VDR, PGC, PTCH1,
FABP4, SLC12A2, SIGMAR1, KBTBD11, ALDH1A3, HEY1, LAMP3, MIA, COMP, ECM2, CARMIL1, MISP, DEFA6, GEM, PLS1, DACH1, LGR5, SFTPB, NFIB, CD36, SPP1, STAT3, ASCL1, CNDP2, PLAT,
TMPRSS4, RAB9A, BMP7, FAR2, WDTC1, KANK1, GATA6, SPINK1, CLIC5, CFD, MRPS2, CDSN, AMIGO2, ACTG2, ASPN, DCN, NEDD9, EMP2, ACTA2, RPS17, TSC22D3, PAEP, KLK6
